Set: AA-67-TF79_10uM
Species: Homo sapiens
Database: Harmonizome dataset NIBR DRUG-seq U2OS MoA Box Gene Expression Profiles
Description: Dose=10uM, Warfarin, Vitamin K Epoxide Reductase (VKER, VKOR) Inhibitors targeting VKORC1 (Novartis, 54678486)
Link: https://pubchem.ncbi.nlm.nih.gov/compound/54678486
Set type: drug perturbation
Association: gene-drug perturbation associations by differential expression of gene following drug perturbation
Measurement: gene expression by RNA-seq

Increased expression (55):
- CKLF (chemokine like factor)
- RPL32 (ribosomal protein L32)
- FBXW5 (F-box and WD repeat domain containing 5)
- BUD31 (BUD31 spliceosome associated protein)
- RPL18A (ribosomal protein L18a)
- RPLP0 (ribosomal protein lateral stalk subunit P0)
- RPS15 (ribosomal protein S15)
- NDUFB10 (NADH:ubiquinone oxidoreductase subunit B10)
- FAU (FAU ubiquitin like and ribosomal protein S30 fusion)
- NDUFA11 (NADH:ubiquinone oxidoreductase subunit A11)
- CTSA (cathepsin A)
- RPL37A (ribosomal protein L37a)
- PSMB3 (proteasome 20S subunit beta 3)
- GNA12 (G protein subunit alpha 12)
- RPLP2 (ribosomal protein lateral stalk subunit P2)
- CDC20 (cell division cycle 20)
- PPDPF (pancreatic progenitor cell differentiation and proliferation factor)
- RPS5 (ribosomal protein S5)
- ROMO1 (reactive oxygen species modulator 1)
- CKLF-CMTM1 (CKLF-CMTM1 readthrough)
- COX8A (cytochrome c oxidase subunit 8A)
- EIF5AL1 (eukaryotic translation initiation factor 5A like 1)
- SNRPD2 (small nuclear ribonucleoprotein D2 polypeptide)
- MFGE8 (milk fat globule EGF and factor V/VIII domain containing)
- STX10 (syntaxin 10)
- MYL2 (myosin light chain 2)
- CRTAP (cartilage associated protein)
- UBC (ubiquitin C)
- ATOX1 (antioxidant 1 copper chaperone)
- CMTM6 (CKLF like MARVEL transmembrane domain containing 6)
- EIF3G (eukaryotic translation initiation factor 3 subunit G)
- MICALL1 (MICAL like 1)
- C19orf33 (chromosome 19 open reading frame 33)
- TMEM9 (transmembrane protein 9)
- GET3 (guided entry of tail-anchored proteins factor 3, ATPase)
- EIF4E2 (eukaryotic translation initiation factor 4E family member 2)
- BLVRB (biliverdin reductase B)
- TMEM147 (transmembrane protein 147)
- SNX8 (sorting nexin 8)
- CSNK2B (casein kinase 2 beta)
- NEDD1 (NEDD1 gamma-tubulin ring complex targeting factor)
- POLR2L (RNA polymerase II, I and III subunit L)
- HSPB1 (heat shock protein family B (small) member 1)
- UBE2C (ubiquitin conjugating enzyme E2 C)
- FAM124A (family with sequence similarity 124 member A)
- ALPL (alkaline phosphatase, biomineralization associated)
- RABGGTA (Rab geranylgeranyltransferase subunit alpha)
- LRRFIP1 (LRR binding FLII interacting protein 1)
- SRP14 (signal recognition particle 14)
- TAGLN (transgelin)
- KEAP1 (kelch like ECH associated protein 1)
- PES1 (pescadillo ribosomal biogenesis factor 1)
- RNF114 (ring finger protein 114)
- ZNF319 (zinc finger protein 319)
- UBA52 (ubiquitin A-52 residue ribosomal protein fusion product 1)

Decreased expression (153):
DHRS2, GRSF1, HNRNPD, QKI, UBE2V2, YEATS2, PKM, PYCR2, PPP1R11, ITM2C, STMN1, OAT, CCN2, HDGFL3, ERH, XPO1, TBC1D10B, CBX4, FAM219B, PTPN2, GUSB, PGK1, GORASP1, TMEM106C, RTN4,
RNASE3, SSRP1, RPL4, ZPR1, SEH1L, KTN1, CDC42, SPPL2A, TMEM9B, MYH10, TSPYL2, PIP5K1A, FBXO22, KHK, NPM1, TERF2IP, ZHX3, BLMH, TNFRSF12A, PCBP1, HMGN1, SPAG9, HYAL3, KIF20A, LPGAT1,
TUBB6, CYCS, USP32, EEF1A1, FAM217B, DBI, NSG1, MRPL9, MTCH1, ABHD16A, RABGGTB, CMTM3, TXNRD1, MOB4, SUMO2, ELAVL1, NCK2, DDX19B, XAGE5, FOXF2, MBTPS1, ZNF22, LRRC37B, TRIM37, RPL3,
PSMG3, NME1-NME2, HNRNPH1, TMEM38B, NDUFS2, UBN1, PSAT1, EIF1, FTSJ1, HLA-B, IFRD1, PATL1, USP46, ARL2BP, WRNIP1, FSTL1, PPP4R3A, EED, TWF1, TMA7, TSEN34, FHL2, SARAF, CDR2, ATP6V0C,
CSDE1, ASCC1, CIC, RRP8, DCP1A, TUSC2, RPS4X, VPS25, MND1, TFDP1, NSUN2, TRAK2, INTS7, DCAF12, ENDOV, CCSER2, RIMKLB, CHMP4B, RBCK1, SOX17, SDF2L1, C16orf95, RNF34, GMPPB, SERF2,
HNRNPM, HNRNPA2B1, BICD1, ZFYVE21, KHNYN, ATF7IP, SEPTIN7, SF1, HNRNPAB, TMED7, TPT1, NENF, KIF23, SQLE, VAMP8, DDB1, BCL3, ARPC2, TBC1D14, PSMG4, HSPA1A, GABARAP, HERC1, SQSTM1, TCTA,
MBD5, ORC4, UNC13B
